# Pafah1b1 KO mouse GSE35366 sample 1613

Organism: Mus musculus
Source: Enrichr library Gene Perturbations from GEO
Set type: genes differentially expressed after knockdown, knockout, mutation or overexpression of the named gene
Resource: http://www.ncbi.nlm.nih.gov/geo/

Up-regulated or higher (258):
1500015A07Rik 2610507I01Rik 2810408M09RIK 3100003M19Rik 3110027N22Rik 4930403D09Rik 4930578G10Rik 9230114K14Rik A930006K02Rik Abca8a Abcc3 Ada Aen AI506816 Aif1 Akr1e1 Alas2 Aldh1a7 Aldh1b1 Alkbh7 Alpk1 Aph1c Apoe Armc6 Asl
Avil BC038331 Bcam Blvrb C1qa C1qb C1qc C2cd4c C3ar1 Hpca Camkv Card19 Casq1 Ccdc80 Ccl21a Ccng1 Cd68 Cd83 Cd99 Cdc42ep2 Cdh6 Cdhr1 Cdk5rap1 Cdkl1 Cdkn1a
Cdkn3 Cend1 Cenpm Cep15 Chst7 Chst8 Ckmt1 Clec11a Clgn Cmtm8 Cnih3 Crabp1 Creg2 Crym Ctla2b Ctsd Ctse Ctsz Cyb561d2 Cyb5r1 Cyba Cyp4f16 D930003E18Rik Dcxr Ddit4l
Ddx3y Dhps Dhrs4 Dnph1 Dok5 Drgx Dusp14 Dync1i1 Dynll1 Eda2r Emx1 Ephx1 Erdr1x Etv5 Exosc5 Fam162b Fam181b Fcer1g Fcgr3 Fcrl2 Fkbp1b Frzb Fxyd7 Gal Galk1
Galnt18 Gamt Gatd1 Gemin7 Gm8096 Gpatch2l Gpnmb Gpr37 Gpx3 Grhpr Gsta4 Gstk1 Gusb H2ac19 H2aj H2bc13 H2bc4 H3c4 H4c2 H4c3 Hopx Hoxa5 Hoxb5 Hoxb5os Hoxb6
Hoxb9 Hoxc4 Hoxc5 Hoxc6 Hoxd3 Hyou1 Id2 Ifngr2 Igf1 Irf8 Itpka Josd2 Kdm5d Klc3 Lamp5 Ldha Lgals3 Lgals9 Lilrb4a Lmo3 LOC100040601 LOC100504965 LOC100505208 Lpl Lrrc4b
Lsm12 Ly6g6e Ly86 Lypd6 Lyz2 Maob Matn4 Mcub Meak7 Metrn Mpeg1 Mrm1 Mrm2 Mrs2 Ms4a6b Mt1 Mt2 Mt3 Mturn Myo7a Ncf4 Ndrg1 Nek3 Nle1 Npl
Nprl3 Nrap Oaf Ocel1 Oip5 P2rx3 P3h2 Pcp4l1 Phlda3 Pirt Pld6 Plekhf1 Ccn3 Pmm1 Postn Ppp1r14a Ppp1r1c Prmt8 Prph Rab3b Rad51b Rasip1 Rhog Cck Rnase4
Rps9 Rrp36 Cabp1 Scand1 Sdf2l1 Sec24d Selenom Sla Sfxn4 Spp1 Slc11a1 Slc1a1 Slc33a2 Slc37a2 Slx1b Snhg14 Snrnp25 Spr Spryd4 Sstr1 Stard10 Stk11ip Sult4a1 Supt3 Sv2b
Sv2c Tafa1 Tfrc Thy1 Tlcd2 Tmem120a Tmem121 Tmem38a Tmem74 Top3a Tpgs1 Traf2 Trappc5 Trf Trim25 Tsacc Tshz3 Tst Tuba4a Tyrobp Ube2g2 Ubxn8 Ufsp1 Vrk2 Vsnl1
Wdr83os Wnt7b Ydjc Ykt6 Zbtb8a Zfp33b Zfp696 Zswim7

Down-regulated or lower (341):
Dlx1, Ago2, P2ry12, 2900084O13Rik, AU019559, Dmrtb1, Cldn11, Skor1, Zfp935, D1Ertd564e, Ogn, D4Ertd76e, 4930578M01Rik, LOC552906, B230216N24Rik, Stk33, 4732423E21Rik, Copg2, GM20120, Zfp804a, Rab5c, AI503316, 2610319H10Rik, 2610202C22Rik, Zbtb20,
A730073F16RIK, Lrp6, Pax3, Myh7, Srp54b, AW046287, Meg3, Tenm2, 5830443J22Rik, Pou3f2, Igip, Sox11, Marchf6, Crb1, Zfp994, LOC552904, Rmst, Tal1, 9530057J20Rik, Gbx2, Gxylt1, D3Wsu106e, Raph1, 9430098F02Rik, A330076H08Rik,
A930004J17Rik, Isl1, Ebf3, Pou3f4, Smg1, Zfp423, AA415038, Gm20081, 7030407O06Rik, C530014P21Rik, Gm17066, D130084N16Rik, Runx1t1, Malat1, Xist, Rian, Uncx, Lhx6, C130051F05Rik, 2810002D19Rik, Irx5, Zfhx3, AI314760, 2810043O03Rik, Tfap2a,
Calml4, Arhgap11a, Zfc3h1, Enkur, Robo2, Zswim6, Shox2, BC068157, Msi2, 4832406H04Rik, Marchf1, 4833412C15Rik, D15Wsu126e, Sim1, Gata3, Thoc2, Tspoap1, Ndel1, A930035E12RIK, Cyp26b1, Zfp949, Gm7072, D230040A04Rik, Fam199x, Thsd7a,
Mlf1, Fign, Sulf1, Pabir2, Trpm3, Mtmr7, 1110006E14RIK, Tent5a, Hnrnpa1, Slc27a2, D530037H12Rik, Slco5a1, Bbs2, Syt13, 9630021D06RIK, Zic1, B130040O20Rik, Dlx5, AA409368, Onecut2, Zfp811, Foxp2, LOC100503244, 2900022M07Rik, Pisd,
Tsc22d1, Snhg11, Gm9900, B830012L14Rik, Slc16a4, Otx2, Dlx2, AI131651, Tcf7l2, 9030425P06Rik, H2bc27, Magel2, 1500032P08Rik, Mir100hg, Krit1, Zfp758, 2310039F13Rik, 2900073C17Rik, Zdbf2, Cd200, 5330431K02Rik, Tfap2d, E030016H06Rik, BC030308, Slit2,
A2m, Mir124a-1hg, Kcnj13, D5Ertd798e, Ttr, Lhx5, Shisa3, 5930403N24Rik, Samd5, 2900009J20Rik, Nrxn3, E330018D03RIK, Max, A930013F10Rik, BC022960, B230334L07Rik, Amy1, 2010315B03Rik, Kmt2a, Pisd-ps3, Rora, Prokr2, Mab21l2, Zfhx4, Mir1931,
E330024J20Rik, Trhde, Zfp40, Akap17b, Htr2c, A230103L15Rik, Ssbp2, Ovgp1, Pde4d, Rtl5, 5830411K21RIK, Cxxc4, Gm2590, Clic6, 9630019E01Rik, Nectin3, Lhx1, Lhx1os, Timm9, 5930422O12Rik, Pou4f2, AU021025, Luc7l3, 9630023C09Rik, AA407175,
5230400M03Rik, Dlx6os2, Tanc2, D10Ertd533e, Erbin, Taf15, 9930031P18Rik, D2Ertd612e, Dleu2, GM19879, Rgs8, Folr1, LOC100503214, Resp18, Efna5, Hbb-y, A430102J17Rik, Celsr3, AI605517, Pafah1b1, Zfp458, Prox1, Zc3h4, Lhx8, Nrbp2,
Col2a1, Gen1, 9430047L24Rik, 6430597G12RIK, Hbb-bh1, Slc18a2, Tfap2b, Pdzrn4, Hsf2, Nova1, Snapc1, Gpc3, Vav3, C430003N24Rik, 7030407E18Rik, Arfgef1, C130068B02Rik, Ebf2, P2ry10b, Tmsb15l, Klhl4, H2-T24, Lmnb1, Akap9, 4930442E04Rik,
AI480624, 4733401A01Rik, Zfp612, Gm2136, 5830408B19Rik, Xkr6, AI503301, AI956758, D10Bwg1070e, Kcne2, Gm10421, D630038D15Rik, Slfn9, Rsad1, Pou4f1, Slc25a31, 9530029O12Rik, E230012J19Rik, 5930436O19Rik, BB070754, Cfh, 6430537K16Rik, D630030B22Rik, Islr2, B230117O15Rik,
LOC553089, Irx2, Mab21l1, Pitx2, Mir124-2hg, Marf1, 1700056N10Rik, Irx3, Mex3a, Cnpy1, A330068G13Rik, 2900011L18Rik, Sox14, D1Ertd646e, 6330415B21Rik, A430061O12Rik, Tut4, Srrm4os, D130062J21Rik, Spag9, Copg2os2, 4833414E09Rik, 5930433N17Rik, Dlx6os1, A430108E01RIK,
Ebf1, Ntng1, Calcr, Foxa1, Mex3c, A430081F14RIK, D9Ertd306e, Hook1, Unc5c, Dbx1, Dlx6, Nags, Dep1, Rnasel, Ccl19, Pisd-ps1, GM20309, Dzank1, Dnah7b, En2, Mir99ahg, Lrch2, Pmch, B230214O09Rik, Scmh1,
Unc80, LOC100503186, D130009B15Rik, Crebbp, 4633401B06Rik, Pnisr, Clk1, Zic3, Gad2, Zfp600, Dynlrb2, Cfap144, Lhx9, LOC553096, Fthl17-ps1, Ark2n

Study: GSE35366
